CPC012 VCAP 6H-BRD-K61717269-10.0
Homo sapiens, Enrichr library LINCS L1000 Chem Pert

Set type: genes differentially expressed after treatment with a drug or compound
Resource: https://clue.io/

Up-regulated or higher (15):
AASS ACAA2 APC2 CCKBR CCR9 CDC25B DFFB FAIM FOXG1 GHR GRN KCNJ12 NKAPD1 PAGR1 TLCD3A

Down-regulated or lower (9):
TBC1D1, DEFB1, DAXX, AAGAB, IFT81, SEC23A, CYLD, WASHC3, MAPKAP1
